Organism: Homo sapiens
Source: Enrichr library RNAseq Automatic GEO Signatures Human
Set type: genes differentially expressed between conditions of a GEO RNA-seq study

Up-regulated or higher (250):
ABCA5, AC004813.1, AC006539.2, AC009060.1, AC243687.1, ACKR4, ADAMTS7, ADCY10P1, AGBL3, AHNAK2, AL354822.1, AMOT, AMY2B, ANXA5, AP000769.1, AP1S2, APLP2, APOE, ARRDC3, ARSG, BCL6, BNIP3L, BORCS7, BROX, BTNL9,
C12orf76, C1orf21, CA14, CADM1, CAMK2N1, CAPRIN2, CAPS, CATIP, CCBE1, CCDC28A, CCL28, CCNG1, CCT6A3P, CD46, CD80, CDC50A, CDK5RAP3, CHRFAM7A, CLDN11, CMTM6, CREBRF, CROCCP3, CSAD, CSPG4P11, CSPG4P12,
CYP2B7P, CYP3A5, D2HGDH, DCP2, DGKQ, DNAJC5G, DNASE2, DYNAP, DYNLT2, DYNLT3, EFEMP2, EIF4BP6, EPB41L4A, FAM107B, FAM219B, FAM227A, FAM229A, FARP1, FBXL8, FOXO4, FRG1EP, FRG1HP, GABBR1, GABRD, GAPDHP73,
GAS2L3, GDI1, GOLGA6L4, GOLGA6L5P, GOLGA6L9, GOLGA8A, GOLGA8B, GOLGA8S, GPC4, GPR137B, GS1-184P14.2, GUSBP3, H2AC25, H2AC6, H2BC21, H4C14, H4C16, HHLA2, HMGN1, HMGN2, HP1BP3, ICAM5, IDUA, IGFBP4, IGIP,
IL11RA, IL18, ITGA6, ITGAV, KAT2B, KCTD19, KDM7A, KHDC1, KLHL24, KRT8P46, LBH, LENG8, LIMS2, MAP1LC3B, MGAT4C, MIR1199, MPZ, MT1JP, MTPN, NANOG, NAP1L1P1, NAPB, NDFIP1, NEK7, NGFR,
NHSL2, NIBAN3, NKTR, NSD2, NUDT21, NUP62CL, OGFRL1, OGT, PANO1, PCDH15, PCMTD2, PCSK5, PELI2, PGAP1, PLEKHH2, PLOD2, PNISR, PPIAL4G, PPIAP15, PPP1R12B, PSMA6P1, RAB6B, RBPMS, RHBDL1, RHOA,
RNASE10, RP1-152L7.5, RP11-1023L17.1, RP11-153M7.3, RP11-216M21.1, RP11-228M15.1, RP11-274B21.2, RP11-298C3.2, RP11-299H22.3, RP11-307A17.2, RP11-400K9.1, RP11-488C13.1, RP11-85G20.1, RP3-449O17.1, RP4-814D15.2, RP5-1056L3.3, RPL32P3, RPL3L, RPL5P1, RPS4XP16, RPSAP53, RTL5, SAP25, SARAF, SAT1,
SCIN, SDCBP, SDHAP2, SEC31B, SEC61A2, SEPTIN14, SERINC1, SLC12A5, SLC13A5, SLC17A7, SLC22A17, SLC27A1, SLC52A1, SLC9A3, SMG1P7, SMIM14, SNORC, SOHLH2, SPACA6, SPNS3, SPSB3, SRP9, SSPOP, ST13P6, STARD4,
STIM1, STMN1, STRC, STX16, STX16-NPEPL1, SUN1, SUZ12P1, TAF1D, TBC1D8B, TCTN1, TESK2, THBS3, TLCD5, TLR6, TMEM107, TMEM116, TMEM123, TMEM129, TMEM41B, TMEM74B, TMOD3, TNFRSF10D, TOMM20, TPTE2P2, TRAPPC2,
TUBB2B, TUBGCP6, TXNDC16, TZMP1, UBE2Q2P1, UBE2Q2P16, UBE2Q2P2, UBL3, ULK4P3, UNC119B, VAMP1, VAMP2, VDAC1P8, VGLL3, VWDE, WDFY1, WHAMMP2, YPEL2, YPEL3, ZDHHC20, ZMAT1, ZNF331, ZNF471, ZNF726, ZNF738

Down-regulated or lower (250):
AATF, ABCF2, AC096949.1, ADGRE5, ADGRG5, ADSL, ALKBH3, ANAPC1, ANAPC7, ANKLE1, ANKRD16, ANKRD27, ANKRD28, APBB1IP, ARHGAP45, ARRB1, ASH2L, ATAD3A, ATAD3B, ATP5MF-PTCD1, ATR, BCL3, BLTP2, BRD9, BRINP3,
C11orf98, C12orf43, CBR1, CCDC116, CCR7, CCR8, CCT3, CCT6A, CD84, CDC16, CDC20, CEP68, COA4, CRYBG1, CTD-3074O7.11, CTD-3138B18.4, CUL4A, CUTC, CYB561D2, CYTH4, DBN1, DDN, DDX1, DDX49, DHODH,
DHX37, DIMT1, DIS3L, DIXDC1, DMXL2, DNAAF5, DNAJA4, DNAJC11, DPH1, DPH2, DUS2, EAF2, ECE2, EEF2KMT, EFTUD2, EGR1, EIF2B2, EIF2B3, ELAC2, EMG1, ERG, ETV6, EXOSC2, FAM216A, FAM86C1P,
FARSA, FARSB, FERMT1, FLAD1, FLNC, FRMD4A, FRMD4B, FTSJ3, FYCO1, GABRB2, GART, GCN1, GPATCH4, GPR85, GRK5, GRK6, GTF2H1, HARS1, HEATR1, HEATR3, HES7, HGH1, HIRA, HSH2D, IFRD2,
IL16, INF2, INTS10, IPO4, IQSEC1, ISM2, ISOC2, JMJD4, KCNH1, KCNJ11, KCNQ5, KDM6B, KRI1, L3MBTL2, LCP2, LPCAT1, LRP8, LRRC61, LTA, LTBR, MANEAL, MDN1, MED16, METTL1, METTL2A,
METTL2B, METTL5, METTL8, MICAL2, MRPL12, MRPL20, MRPL3, MSTO1, MTAP, MTIF2, MTM1, MUS81, MYADM, MYBBP1A, NAE1, NCBP1, NCR3LG1, NDC1, NDUFS1, NFKBIA, NGLY1, NLN, NOL10, NOL6, NUBP1,
NUDC, NUP188, NUP88, ORC2, P2RY14, P2RY8, PDE3B, PFAS, PIK3AP1, PIWIL3, PKP4, PLXNA4, PMM2, PNPT1, POC1A, POLE2, POLR1A, POLR3D, POLR3E, PPAN, PRKD2, PRMT5, PRMT7, PSEN2, PTCD3,
PTPN7, PTPRE, PUS1, PUS7, PUSL1, PYCR3, RAG2, RANGAP1, RASL10B, RBMX, RELB, RHEX, RNFT1, RP11-512M8.5, RP3-461F17.3, RRP12, RRP7A, RRP9, SAMD10, SASH3, SATB1, SDAD1, SENP3, SERHL2, SGF29,
SLAMF6, SLC19A1, SLC1A3, SLC27A2, SLC27A4, SLC29A2, SLC37A1, SLC43A3, SLC5A3, SLC5A6, SPI1, SRPK1, SRPRB, ST8SIA4, STEAP3, STS, SURF2, TARS3, TASL, TBL2, TBL3, TESPA1, TEX15, TIMCC, TIMM10,
TLCD1, TLCD3A, TMC5, TMEM120B, TNFRSF4, TNFSF10, TOMM34, TOMM40, TRIM16, TRMT61B, TRUB2, TSEN2, TSR1, TUBAL3, UTP14A, UTP18, UTP20, UTP6, VSIR, WDR35, WDR46, WDR70, WDR77, XPO5, YDJC

Gene list: Rational Scalable Strategies Glue GSE142405 1
Study: GSE142405
